Organism: Homo sapiens
Source: Enrichr library LINCS L1000 Chem Pert
Set type: genes differentially expressed after treatment with a drug or compound
Resource: https://clue.io/

Up-regulated or higher (24):
AGR2, AKR1C3, BEX1, CASP7, CCN2, CD24, CD55, CEMIP, CHGB, EXOSC4, FHL1, FN1, GALNT10, GPATCH8, GREM1, MAN1A1, P2RX5, PLCB1, RPS6KA2, SEC14L1, SLC7A11, TOB1, UBE3B, WIPI1

Down-regulated or lower (46):
- FBXO21 (F-box protein 21)
- COL1A2 (collagen type I alpha 2 chain)
- PEG3 (paternally expressed 3)
- DDX21 (DExD-box helicase 21)
- NRN1 (neuritin 1)
- TEX30 (testis expressed 30)
- FABP7 (fatty acid binding protein 7)
- NPY1R (neuropeptide Y receptor Y1)
- EIF5 (eukaryotic translation initiation factor 5)
- HK1 (hexokinase 1)
- PHLDA1 (pleckstrin homology like domain family A member 1)
- HILPDA (hypoxia inducible lipid droplet associated)
- ALOX5 (arachidonate 5-lipoxygenase)
- AQP3 (aquaporin 3 (Gill blood group))
- HK2 (hexokinase 2)
- PI3 (peptidase inhibitor 3)
- PDLIM1 (PDZ and LIM domain 1)
- SLC43A3 (solute carrier family 43 member 3)
- ATP1B1 (ATPase Na+/K+ transporting subunit beta 1)
- PNO1 (partner of NOB1 homolog)
- HLA-DQA1 (major histocompatibility complex, class II, DQ alpha 1)
- TMEM45A (transmembrane protein 45A)
- CALML5 (calmodulin like 5)
- PRPF19 (pre-mRNA processing factor 19)
- FRZB (frizzled related protein)
- BCHE (butyrylcholinesterase)
- IGFBP3 (insulin like growth factor binding protein 3)
- HLA-DPA1 (major histocompatibility complex, class II, DP alpha 1)
- WT1 (WT1 transcription factor)
- MPHOSPH6 (M-phase phosphoprotein 6)
- AK4 (adenylate kinase 4)
- CCDC86 (coiled-coil domain containing 86)
- PGAM1 (phosphoglycerate mutase 1)
- HLA-DQB1 (major histocompatibility complex, class II, DQ beta 1)
- NR4A2 (nuclear receptor subfamily 4 group A member 2)
- CTSH (cathepsin H)
- GINS1 (GINS complex subunit 1)
- PAICS (phosphoribosylaminoimidazole carboxylase and phosphoribosylaminoimidazolesuccinocarboxamide synthase)
- RRS1 (regulator of ribosome synthesis 1)
- FGF13 (fibroblast growth factor 13)
- CXCL14 (C-X-C motif chemokine ligand 14)
- COL6A1 (collagen type VI alpha 1 chain)
- PLAT (plasminogen activator, tissue type)
- S100A7 (S100 calcium binding protein A7)
- SRSF7 (serine and arginine rich splicing factor 7)
- EIF5A (eukaryotic translation initiation factor 5A)

Set: LJP009 HCC515 24H-GSK-1059615-0.37
